# BD-85-IA32_1uM

Organism: Homo sapiens
Source: Harmonizome dataset NIBR DRUG-seq U2OS MoA Box Gene Expression Profiles
Set type: drug perturbation
Association: gene-drug perturbation associations by differential expression of gene following drug perturbation
Measurement: gene expression by RNA-seq

Dose=1uM, 1-{(S)-3-[3-(4-Chloro-phenoxy)-azetidin-1-yl]-1-hydroxymethyl-propyl}-3-(5-ethyl-2-methyl-2H-pyrazol-3-yl)-urea, Chemokine CCR3 Antagonists targeting CCR3 (Novartis, 10287886)

Increased expression (22):
- ID1 (inhibitor of DNA binding 1)
- MT1E (metallothionein 1E)
- SYTL3 (synaptotagmin like 3)
- PPP1R14B (protein phosphatase 1 regulatory inhibitor subunit 14B)
- HRNR (hornerin)
- TARDBP (TAR DNA binding protein)
- CALB2 (calbindin 2)
- CSRP1 (cysteine and glycine rich protein 1)
- EPHA2 (EPH receptor A2)
- LRRC20 (leucine rich repeat containing 20)
- ITM2C (integral membrane protein 2C)
- SYNGR2 (synaptogyrin 2)
- RHOG (ras homolog family member G)
- RPS2 (ribosomal protein S2)
- SNAPC1 (small nuclear RNA activating complex polypeptide 1)
- MT2A (metallothionein 2A)
- MAP2K3 (mitogen-activated protein kinase kinase 3)
- PPIF (peptidylprolyl isomerase F)
- SERF2 (small EDRK-rich factor 2)
- BAD (BCL2 associated agonist of cell death)
- TAGLN2 (transgelin 2)
- PPP3CA (protein phosphatase 3 catalytic subunit alpha)

Decreased expression (65):
- MAGED1 (MAGE family member D1)
- DDIT4 (DNA damage inducible transcript 4)
- CXCL14 (C-X-C motif chemokine ligand 14)
- KRT17 (keratin 17)
- TPM1 (tropomyosin 1)
- ANXA2 (annexin A2)
- STMN1 (stathmin 1)
- RRM2 (ribonucleotide reductase regulatory subunit M2)
- SCD (stearoyl-CoA desaturase)
- RPS4X (ribosomal protein S4 X-linked)
- RPS3 (ribosomal protein S3)
- SERPINH1 (serpin family H member 1)
- DHRS2 (dehydrogenase/reductase 2)
- C12orf57 (chromosome 12 open reading frame 57)
- PCOLCE (procollagen C-endopeptidase enhancer)
- RBM3 (RNA binding motif protein 3)
- APOBEC3B (apolipoprotein B mRNA editing enzyme catalytic subunit 3B)
- RPL11 (ribosomal protein L11)
- FOXP1 (forkhead box P1)
- PTRHD1 (peptidyl-tRNA hydrolase domain containing 1)
- SERPINB6 (serpin family B member 6)
- ERG28 (ergosterol biosynthesis 28 homolog)
- KRT75 (keratin 75)
- CCT7 (chaperonin containing TCP1 subunit 7)
- CLTA (clathrin light chain A)
- RPS17 (ribosomal protein S17)
- LAMTOR4 (late endosomal/lysosomal adaptor, MAPK and MTOR activator 4)
- RPL10A (ribosomal protein L10a)
- RPS28 (ribosomal protein S28)
- GSN (gelsolin)
- UBE2C (ubiquitin conjugating enzyme E2 C)
- RPL18 (ribosomal protein L18)
- RPS15A (ribosomal protein S15a)
- ANAPC11 (anaphase promoting complex subunit 11)
- CALM2 (calmodulin 2)
- CRYAB (crystallin alpha B)
- SNRPA (small nuclear ribonucleoprotein polypeptide A)
- RPS16 (ribosomal protein S16)
- C1orf198 (chromosome 1 open reading frame 198)
- UBB (ubiquitin B)
- SLC22A17 (solute carrier family 22 member 17)
- NPC2 (NPC intracellular cholesterol transporter 2)
- CCS (copper chaperone for superoxide dismutase)
- MYL6 (myosin light chain 6)
- CPA4 (carboxypeptidase A4)
- RPS5 (ribosomal protein S5)
- PMM1 (phosphomannomutase 1)
- MFAP2 (microfibril associated protein 2)
- RPS12 (ribosomal protein S12)
- HDAC5 (histone deacetylase 5)
- KRT8 (keratin 8)
- RPS9 (ribosomal protein S9)
- KRT14 (keratin 14)
- LSM7 (LSM7 homolog, U6 small nuclear RNA and mRNA degradation associated)
- RPL32 (ribosomal protein L32)
- COL1A1 (collagen type I alpha 1 chain)
- PCLAF (PCNA clamp associated factor)
- PGRMC2 (progesterone receptor membrane component 2)
- PHPT1 (phosphohistidine phosphatase 1)
- LMCD1 (LIM and cysteine rich domains 1)
- RPL39 (ribosomal protein L39)
- LOC112694756 (uncharaterized LOC112694756)
- CTSL (cathepsin L)
- WNT11 (Wnt family member 11)
- RPS7 (ribosomal protein S7)

Link: https://pubchem.ncbi.nlm.nih.gov/compound/10287886
